Organism: Homo sapiens
Source: CM4AI KOLF21J CRISPRi Gene Perturbation Atlas, Harmonizome

Up-regulated genes (207):
ABCC11, ACSM5, ADH1A, ADRA1B, ALOX12, ANKRD33, APOA2, ARHGEF16, ARRDC5, ASB5, ATOH7, BRINP3, BRK1, BTNL9, C11orf96, C1QL2, C1QTNF1, C1QTNF9, C4BPA, C8orf89, C9orf152, CAPN3, CAPNS2, CATSPERD, CCDC185,
CCDC38, CCDC89, CCN3, CCNF, CD28, CD70, CD8B2, CENPL, CEP295, CETP, CFAP47, CHST5, CKM, CLEC14A, COA5, COL6A5, CPA4, CPB1, CPLX1, CRIPTO3, CTAGE4, CTAGE9, CXCL12, CXCL13, CXorf49C,
DBH, DDX39A, DEFB106B, DERPC, DLG3, DLX4, DRC5, DYNAP, ENTPD3, EXOC3L1, FAM240A, FAM90A11, FNDC1, FUT6, GABRR2, GAL3ST2, GALNT3, GDPD3, GFAP, GJB3, GLYATL1B, GPR151, GPX2, GREP1, GSTT2,
GSTT4, GUCY1A2, HLX, HMGCS2, HOPX, HPX, ICAM2, IFITM10, IGFL4, IHO1, IL23R, IRAG2, IRX5, ITSN1, KBTBD11, KCNA6, KCNJ1, KCNJ10, KCNK15, KCNK4, KCTD4, KISS1, KLK11, KLK12, LRCOL1,
LRRC40, LRRC71, LST1, LTF, LY6H, MAB21L1, MAGEA11, MARCOL, MATN3, MLC1, MORC1, MS4A1, MS4A14, MS4A4E, MUC5B, MXD4, MYF6, MYO16, NBN, NCAPH2, NKX6-3, NMBR, NOBOX, NPIPA8, NRGN,
NUTM2A, OAS3, OIT3, OPRK1, OR10H5, OR52A5, OR7A17, ORM1, ORM2, OTUD6A, PCDHA3, PCDHB7, PEAK3, PGAM4, PGBDF, PGR, PI15, PITX2, PKD2L1, PLGLB2, PLIN1, PNLDC1, PNPLA1, POSTN, POTEI,
PRB4, PROP1, RASGRF1, RBL1, RCAN1, RETNLB, RNF11, RPL35A, RSPH4A, SAMD11, SCIN, SDHAF1, SEPTIN12, SERPINB3, SIN3A, SKOR2, SLC10A6, SLC22A7, SLC36A2, SLCO6A1, SMIM35, SMLR1, SNAI3, SOSTDC1, SPINT3,
SRGN, SSNA1, SYT5, TAS2R10, TAT, TBPL2, TBX20, TCF23, TDO2, TGOLN2, TM9SF2, TMEM184A, TMEM258, TMEM97, TMIGD2, TNIP3, TRIM24, TRPC5OS, TRPM1, TRPM2, TUBB8B, TXNDC8, UBE2J2, UROC1, USP2,
VPS28, WDR49, ZC2HC1B, ZC3H11D, ZNF200, ZNF302, ZNF467

Silenced gene: ZNF674
